# BRD-K12880737

Organism: Homo sapiens
Source: Harmonizome dataset LINCS L1000 CMAP Chemical Perturbation Consensus Signatures
Set type: small molecule perturbation
Association: gene-small molecule associations by differential expression of gene following small molecule perturbation
Measurement: gene expression by L1000 assay

Increased expression (51):
- KDELR2 (KDEL endoplasmic reticulum protein retention receptor 2)
- SYNGR3 (synaptogyrin 3)
- RHCG (Rh family C glycoprotein)
- FAT2 (FAT atypical cadherin 2)
- TMPRSS11D (transmembrane serine protease 11D)
- PPP3CA (protein phosphatase 3 catalytic subunit alpha)
- IKZF1 (IKAROS family zinc finger 1)
- STAT5B (signal transducer and activator of transcription 5B)
- ZNF749 (zinc finger protein 749)
- FRS2 (fibroblast growth factor receptor substrate 2)
- ZBTB7A (zinc finger and BTB domain containing 7A)
- PTK2B (protein tyrosine kinase 2 beta)
- ETV1 (ETS variant transcription factor 1)
- CA12 (carbonic anhydrase 12)
- DESI1 (desumoylating isopeptidase 1)
- RRP12 (ribosomal RNA processing 12 homolog)
- HAAO (3-hydroxyanthranilate 3,4-dioxygenase)
- PNLIPRP1 (pancreatic lipase related protein 1)
- EHF (ETS homologous factor)
- CRNKL1 (crooked neck pre-mRNA splicing factor 1)
- KLF4 (KLF transcription factor 4)
- RPS27 (ribosomal protein S27)
- PLBD1 (phospholipase B domain containing 1)
- TBC1D9 (TBC1 domain family member 9)
- CLCNKB (chloride voltage-gated channel Kb)
- UBFD1 (ubiquitin family domain containing 1)
- SIM1 (SIM bHLH transcription factor 1)
- BCL2L10 (BCL2 like 10)
- TRAK1 (trafficking kinesin protein 1)
- EPHX2 (epoxide hydrolase 2)
- MMP12 (matrix metallopeptidase 12)
- SERPINB6 (serpin family B member 6)
- CCN6 (cellular communication network factor 6)
- NECAB2 (N-terminal EF-hand calcium binding protein 2)
- CRYAA (crystallin alpha A)
- ZNF185 (zinc finger protein 185 with LIM domain)
- STX11 (syntaxin 11)
- TGM3 (transglutaminase 3)
- GNG11 (G protein subunit gamma 11)
- NR1I2 (nuclear receptor subfamily 1 group I member 2)
- P3H4 (prolyl 3-hydroxylase family member 4 (inactive))
- EPHB1 (EPH receptor B1)
- SIK1 (salt inducible kinase 1)
- UGT2B17 (UDP glucuronosyltransferase family 2 member B17)
- DHRS7 (dehydrogenase/reductase 7)
- TSNAX (translin associated factor X)
- TRAPPC10 (trafficking protein particle complex subunit 10)
- RPL14 (ribosomal protein L14)
- PSMF1 (proteasome inhibitor subunit 1)
- COX17 (cytochrome c oxidase copper chaperone COX17)
- ACKR3 (atypical chemokine receptor 3)

Decreased expression (40):
- RHEBP1 (RHEB pseudogene 1)
- CTNNA2 (catenin alpha 2)
- TSHR (thyroid stimulating hormone receptor)
- SUZ12 (SUZ12 polycomb repressive complex 2 subunit)
- ULBP1 (UL16 binding protein 1)
- RAB3IL1 (RAB3A interacting protein like 1)
- TG (thyroglobulin)
- CCDC7 (coiled-coil domain containing 7)
- ALCAM (activated leukocyte cell adhesion molecule)
- JPT2 (Jupiter microtubule associated homolog 2)
- PELO (pelota mRNA surveillance and ribosome rescue factor)
- ARAP2 (ArfGAP with RhoGAP domain, ankyrin repeat and PH domain 2)
- AGMAT (agmatinase (putative))
- MYCN (MYCN proto-oncogene, bHLH transcription factor)
- CETN1 (centrin 1)
- MMP14 (matrix metallopeptidase 14)
- ECH1 (enoyl-CoA hydratase 1)
- ALDH7A1 (aldehyde dehydrogenase 7 family member A1)
- GPATCH3 (G-patch domain containing 3)
- SOHLH2 (spermatogenesis and oogenesis specific basic helix-loop-helix 2)
- KALRN (kalirin RhoGEF kinase)
- LBR (lamin B receptor)
- LRP5L (LDL receptor related protein 5 like (pseudogene))
- NOD1 (nucleotide binding oligomerization domain containing 1)
- KCNB1 (potassium voltage-gated channel subfamily B member 1)
- CDK5RAP3 (CDK5 regulatory subunit associated protein 3)
- FASTK (Fas activated serine/threonine kinase)
- EBNA1BP2 (EBNA1 binding protein 2)
- GMPR2 (guanosine monophosphate reductase 2)
- CD44 (CD44 molecule (IN blood group))
- GFRA3 (GDNF family receptor alpha 3)
- LMAN2 (lectin, mannose binding 2)
- CD320 (CD320 molecule)
- PLS3 (plastin 3)
- TBP (TATA-box binding protein)
- ITGA7 (integrin subunit alpha 7)
- IGHMBP2 (immunoglobulin mu DNA binding protein 2)
- STAC (SH3 and cysteine rich domain)
- KCNA4 (potassium voltage-gated channel subfamily A member 4)
- PRPH2 (peripherin 2)
